edrophonium chloride-6655
Homo sapiens, Harmonizome dataset CMAP Signatures of Differentially Expressed Genes for Small Molecules

Set type: small molecule perturbation
Association: gene-small molecule associations by differential expression of gene following small molecule perturbation
Measurement: gene expression by microarray

Increased expression (100):
- ACSBG2 (acyl-CoA synthetase bubblegum family member 2)
- ADAM28 (ADAM metallopeptidase domain 28)
- ADARB1 (adenosine deaminase RNA specific B1)
- ADCY9 (adenylate cyclase 9)
- AFF2 (ALF transcription elongation factor 2)
- AKR1D1 (aldo-keto reductase family 1 member D1)
- AP2A2 (adaptor related protein complex 2 subunit alpha 2)
- APBB2 (amyloid beta precursor protein binding family B member 2)
- ATP2B2 (ATPase plasma membrane Ca2+ transporting 2)
- BCL11B (BCL11 transcription factor B)
- BTNL3 (butyrophilin like 3)
- CACNB1 (calcium voltage-gated channel auxiliary subunit beta 1)
- CEACAM1 (CEA cell adhesion molecule 1)
- CERS4 (ceramide synthase 4)
- CFLAR (CASP8 and FADD like apoptosis regulator)
- CLCN6 (Cl-/H+ antiporter 6)
- CLEC4E (C-type lectin domain family 4 member E)
- CLUL1 (clusterin like 1)
- CNPY4 (canopy FGF signaling regulator 4)
- CYTH3 (cytohesin 3)
- DBF4B (DBF4B-CDC7 kinase regulatory subunit)
- DDR1-DT (DDR1 divergent transcript)
- DMP1 (dentin matrix acidic phosphoprotein 1)
- DOCK10 (dedicator of cytokinesis 10)
- DST (dystonin)
- EPHB1 (EPH receptor B1)
- ESR1 (estrogen receptor 1)
- FAM135A (family with sequence similarity 135 member A)
- FGFR2 (fibroblast growth factor receptor 2)
- FLOT1 (flotillin 1)
- FLRT2 (fibronectin leucine rich transmembrane protein 2)
- FXYD2 (FXYD domain containing ion transport regulator 2)
- G3BP1 (G3BP stress granule assembly factor 1)
- GINS4 (GINS complex subunit 4)
- GMPR (guanosine monophosphate reductase)
- GP1BA (glycoprotein Ib platelet subunit alpha)
- GPLD1 (glycosylphosphatidylinositol specific phospholipase D1)
- GTF2A1 (general transcription factor IIA subunit 1)
- HABP4 (hyaluronan binding protein 4)
- HLA-DOA (major histocompatibility complex, class II, DO alpha)
- HOXB6 (homeobox B6)
- HTR3A (5-hydroxytryptamine receptor 3A)
- ICAM1 (intercellular adhesion molecule 1)
- ICOSLG (inducible T cell costimulator ligand)
- IFNA16 (interferon alpha 16)
- IFNA17 (interferon alpha 17)
- IKBKB (inhibitor of nuclear factor kappa B kinase subunit beta)
- ING4 (inhibitor of growth family member 4)
- ITGA2B (integrin subunit alpha 2b)
- KAT8 (lysine acetyltransferase 8)
- KIF25-AS1 (KIF25 antisense RNA 1)
- KLF12 (KLF transcription factor 12)
- KLF13 (KLF transcription factor 13)
- LEFTY2 (left-right determination factor 2)
- LILRA1 (leukocyte immunoglobulin like receptor A1)
- LRRC37A3 (leucine rich repeat containing 37 member A3)
- MAGEA1 (MAGE family member A1)
- MEG3 (maternally expressed 3)
- MIR9-1HG (MIR9-1 host gene)
- MLANA (melan-A)
- MOG (myelin oligodendrocyte glycoprotein)
- MST1L (macrophage stimulating 1 like (pseudogene))
- NF1 (neurofibromin 1)
- NKAIN1 (sodium/potassium transporting ATPase interacting 1)
- NPPB (natriuretic peptide B)
- OXCT2 (3-oxoacid CoA-transferase 2)
- PATZ1 (POZ/BTB and AT hook containing zinc finger 1)
- PCDH17 (protocadherin 17)
- PCDHA5 (protocadherin alpha 5)
- PCDHGB5 (protocadherin gamma subfamily B, 5)
- PDLIM5 (PDZ and LIM domain 5)
- PENK (proenkephalin)
- PHOX2A (paired like homeobox 2A)
- PLAAT2 (phospholipase A and acyltransferase 2)
- PRDM2 (PR/SET domain 2)
- PRKCE (protein kinase C epsilon)
- PSMB2 (proteasome 20S subunit beta 2)
- RABGAP1 (RAB GTPase activating protein 1)
- RPL35A (ribosomal protein L35a)
- SLA (Src like adaptor)
- SLC11A1 (solute carrier family 11 member 1)
- SLC12A4 (solute carrier family 12 member 4)
- SLC2A1 (solute carrier family 2 member 1)
- SLC45A2 (solute carrier family 45 member 2)
- SNCA (synuclein alpha)
- SNTB1 (syntrophin beta 1)
- SPAG6 (sperm associated antigen 6)
- SPHK2 (sphingosine kinase 2)
- STX2 (syntaxin 2)
- SULT1E1 (sulfotransferase family 1E member 1)
- SUZ12P1 (SUZ12 pseudogene 1)
- THOC5 (THO complex subunit 5)
- TMEFF1 (transmembrane protein with EGF like and two follistatin like domains 1)
- TRIM31 (tripartite motif containing 31)
- TUBA3C (tubulin alpha 3c)
- TYRP1 (tyrosinase related protein 1)
- XPNPEP3 (X-prolyl aminopeptidase 3)
- XRCC6 (X-ray repair cross complementing 6)
- ZNF778 (zinc finger protein 778)
- ZSCAN32 (zinc finger and SCAN domain containing 32)

Decreased expression (97):
RABL6, BBC3, CLUHP3, ZNF219, CD82, GALNT14, TGFBI, RAB3A, FUT1, FRS3, SPATA1, CHAC1, CLEC2B, TRAF2, OSBP2, FSTL3, SLC35C1, CNGB3, AGO4, ABCA7, CNGA1, LOC730101, SLC68A1, S100A3, AFAP1,
NRTN, MED31, USP27X, HMOX1, OVGP1, SLC16A10, FGF23, TRPV1, NACA2, CA9, PIGZ, KDM5C, LY6G6C, HIRIP3, BRINP2, VWA1, P2RY6, LYL1, PTK6, WDR18, USP18, RIN1, SLC25A22, TCTN2, DHODH,
ARHGEF16, OPRPN, MILR1, CDKL3, ADGRG2, ZBTB6, SIX3, LY96, SLC4A3, NPHS2, RWDD2A, PKD1L1-AS1, RPRM, APOLD1, TLR2, VGF, AFF4, ECM1, ZNF442, DLK2, HOMER2, TXLNG, GABBR1, FMO4, SLC5A5,
SLC39A7, LHPP, DTX2, ZNF675, ZW10, SPTBN2, DBNDD1, CST1, CPNE7, ASPSCR1, HAMP, ARHGAP10, TRMT9B, CEP72, ELOA2, H2AC15, ARMCX2, TENM1, LAMC3, MCTP2, CHST11, CXCL3
